Organism: Homo sapiens
Source: Enrichr library LINCS L1000 Chem Pert
Set type: genes differentially expressed after treatment with a drug or compound
Resource: https://clue.io/

Up-regulated or higher (195):
MAPKAPK5-AS1, ADH5, CLCA2, RPA1, SNCA, APOE, BCL10, CPED1, EMX1, BCAP29, RFC2, ATP11B, INTS15, IL6ST, CD55, FBXL12, CDH3, PLSCR2, HSD17B11, IARS1, GRID2, CYP2W1, APOL5, RRP8, PGGHG,
ACP1, VCAN, MNAT1, TMT1A, CA14, CCL25, LGALS4, PLXNB1, ASB4, ADCY2, SPPL2B, NPHP4, ADAM10, GAR1, CPA2, DBH, ATP6V1D, CORIN, SNAPC3, ARHGEF7, OSER1, PAK4, CRTAP, NQO2, TRIM13,
DGLUCY, SLC29A1, EZH1, ACLY, STXBP2, FADS1, PLXDC1, FSCN1, ANP32A, DNMT3L, PCDH7, TRMO, CD7, PPP1R14B, AKR1C2, BCKDK, CALU, GDI2, ADGRV1, GID8, MCOLN1, HAX1, TLCD3A, CSHL1, GYPB,
POLR3F, POP5, RIMS2, POLE2, SLC38A7, CREB1, YJU2, CFAP410, SLC25A13, CBLL1, CD53, DBNDD1, PLXNA1, SLC30A10, CFLAR, DHX9, CTF1, NPEPL1, STX1A, GLP2R, CCT2, FABP1, DRD2, TMEM39B, FAM168B,
POLR2J, CLCNKB, TNK2, SPINK2, EIF1AX, CNTN1, CRLF2, ASRGL1, NEU2, GNAT1, GCFC2, CAPRIN1, COQ8A, EPAS1, CYP2J2, BBLN, ADH1B, HEY1, CPD, RBM15B, CDKL1, MAIP1, SLC27A3, SSBP2, FBN1,
EPN2, ADD3, CZIB, RPL31, PKIG, GADD45A, PRKAG2, EPOR, ATP11A, PLSCR4, PPARG, ALDH7A1, CHST5, C2CD5, CLPX, CHRNA1, BTF3P11, MSX1, SOX11, FBXW11, COCH, RPA2, ARID5A, HCRTR2, B9D2,
ZSWIM1, RETREG2, JUN, DAPK1, CDKN2D, AKT1, ERLIN1, ZSCAN5A, SOD2, GRM4, DYNC2LI1, AQP5, ACTN2, DNAJB1, PODXL, HDAC1, DNAH9, C5, SRC, CEP76, SLC22A1, FZD1, CPA4, NCAM1, PSORS1C2,
BUB1, SQLE, FRS3, CD40, AURKA, ASS1, COL8A2, IAPP, L1CAM, DCAF10, ENSA, CYLD, AK2, ABR, MVB12B, ESR2, CHRNA9, CDHR1, TPM1, SKIC2

Down-regulated or lower (65):
HTR5A, CTSE, STAT5B, IGHM, H2AC6, CDK10, CREBL2, CDT1, FAM182B, BCLAF1, KRTAP9-9, PCM1, CEACAM7, EGFR, DNAJC1, ADGRE3, PUS7L, HFE, BMP5, CENPC, CADM4, ANAPC5, ATXN2L, BCL6, INKA2,
AUH, FAM135A, BCAR3, DLX4, CNOT4, KRT19P2, KNOP1, COL11A2, KIFBP, ANO10, ARAP3, MACF1, GATA2, ARL1, PLK1, DPT, CD320, CHD9, DYRK1A, TUBB6, ATP4B, CCND3, DRAM1, DLGAP1, EML3,
EED, ZNF862, ACTR5, SESN1, EVL, EXOSC5, BSPRY, HSPH1, L1CAM, ZNF586, ANKRA2, BAG3, GPATCH3, ADGRA2, CRYBB1

Gene set: CPC006 VCAP 6H-BRD-K05649647-20.0
